# Ramipril

Organism: Homo sapiens
Source: Enrichr library LINCS L1000 Chem Pert Consensus Sigs
Set type: genes differentially expressed after treatment with a drug or compound
Resource: https://maayanlab.cloud/sigcom-lincs/#/Download

Up-regulated or higher (247):
ACP5, ACSM3, ADI1, AIMP2, AKAP1, ALOX12, AMIGO2, ARG2, ARHGDIB, ARL6IP1, ARPC5L, ASF1B, ATP5F1C, BAD, BANF1, BCAP31, BCHE, BOP1, BSCL2, BST2, CALML3, CANT1, CBX3, CCDC86, CD320,
CD34, CD44, CD58, CD81, CDC20, CDH16, CDH19, CEACAM1, CENPF, CETN2, CHMP4A, CHRNA9, CHST11, CKAP4, CKS2, CMC2, COA3, COCH, COG2, COG7, COL4A3, CPM, CRCT1, CRNN, CSRP1,
CTNNAL1, CXCL13, CXCL14, CXCL2, CXCL3, CXCL5, CYB561, CYCS, CYP26B1, CYTL1, DCAF15, DCHS1, DCT, DCTPP1, DECR2, DENND1B, DESI1, DIO2, E2F2, EAF2, EGR1, ETF1, EXT1, FABP4, FABP6,
FASTKD5, FBXO11, FEN1, FHOD3, FKBP11, FXN, G0S2, G3BP1, GALNT2, GCH1, GDF11, GGT1, GJA1, GNA11, GNG11, GOLM1, GPM6B, GPX3, GRB14, GRIA2, GTSE1, GUCY1A1, HAUS7, HMGB2, HMGCS2,
HMGN3, HNRNPAB, HNRNPL, HOXB7, HPGD, HTATIP2, IARS2, ICAM2, ID4, IFI6, IGSF3, IPO13, ISYNA1, ITGAE, ITGAM, ITGB1, ITGB1BP1, IVL, JCHAIN, JPT2, KIF20A, KLK12, KPNA2, KRT14, LAGE3,
LEPR, LGALS3BP, LSP1, LTF, LUM, MAGEA12, MAGEA3, MAGEA6, MAL, MALL, MAOA, MAP7, MBNL1, MCUB, METTL9, MMP9, MRTFB, MSX1, MYCN, NBEAL2, NEK2, NME1, NMI, NNMT, NPR3,
NPY, NPY1R, NRCAM, NRIP3, NUSAP1, NUTF2, ORMDL2, PAK1IP1, PDE2A, PFKFB3, PFKP, PKIG, PLA2G2A, PLEKHM1, PLK1, PLXNA2, PMEL, PMM2, PNMA2, POLE3, POP5, PPIC, PPP1R1A, PPP1R3C, PRAME,
PRDX4, PRKACB, PRKCQ, PRPF4, PTCH1, PTER, PTGER4, PTK2B, PTPRM, PTX3, QPCT, RAB38, RAB5IF, RAN, RBM34, RFTN1, RHCG, RIN2, RPA3, RPN2, SAFB2, SELE, SEPHS1, SH3BGRL, SKAP2,
SLC26A2, SLC38A10, SLC3A1, SLC47A1, SLC6A16, SMC1A, SNCA, SNRPG, SOX10, SPINK2, SPINT2, SPOCK1, SRC, SRGN, SRM, STIMATE, STXBP2, SULT1C2, SUPV3L1, TCN1, TGFB1, TGM3, THAP11, THOC6, TLR4,
TMEM106C, TMEM158, TMX4, TNS3, TRAPPC3, TRIM14, TROAP, TSC2, TSPAN13, TUBA3D, TXNDC15, UBE2C, UBQLN2, UPP1, URB2, VAV3, VCAM1, VNN1, WASHC4, YME1L1, ZNF185, ZNF586

Down-regulated or lower (245):
ABLIM1, ACAT2, ACTG2, ADAM28, ADAMTS5, ADGRE5, ADIRF, AGL, AHNAK, AKR1B10, AKR1C1, AKR1C3, ALCAM, ALDH1A1, AREG, ARHGAP29, ASAH1, ASNS, ASS1, ASXL2, BAG2, BIK, BLNK, BRD2, CAPG,
CAPNS1, CCN2, CD163, CD27, CD55, CD7, CDKN1A, CDKN1B, CEMIP, CERS6, CES1, CFB, CHMP1B, CLDN4, CLDN8, CLDND1, CLIC5, CLNS1A, COL14A1, COL15A1, COL16A1, COL4A2, CPD, CRK, CSNK2A2,
CTSL, CXCL8, CYP4B1, CYP51A1, DCN, DDAH1, DDIT4, DEFB1, DHRS2, DKK1, DLG5, EDNRA, EIF5, EMX2, ENPP1, EPS8, ERLIN2, ERMP1, ETHE1, EVI2A, F13A1, F2RL1, FAP, FCER1G, FCHSD2,
FDPS, FEM1B, FEZ1, FGG, FPR1, FRY, FUT8, GADD45A, GAS6, GATA6, GBP2, GCLC, GDF15, GLUL, GNPDA1, GOLGA8A, GPER1, GPR183, GRAMD2B, GREM1, GTPBP8, HDAC9, HERPUD1, HIVEP2, HMGCS1,
HNRNPA3, HPCAL1, INSIG2, INSR, IRS1, IRS2, ISLR, KCNJ2, KCNK1, KRT19, KRT23, KRT7, KRT8, LBH, LDLRAP1, LRIG1, LTBP2, LYN, LYZ, MAMLD1, MAN1A1, MATN2, MELK, MFAP5, MGST3,
MICAL2, MINDY2, MMP1, MMP7, MORC4, MSLN, MSMO1, MT1E, MUC1, MUC16, MUC4, MX1, MYLK, NEU1, NPC2, NUBPL, NUPR1, OAT, OBSL1, ODAM, OLFML3, OPHN1, OSMR, OSR2, OXA1L,
PAK1, PCMTD2, PCOLCE, PCP4, PEG3, PKP2, PLAC8, PLAT, PLXDC1, PRR5L, PSME4, PTGIS, PTGS2, RAB21, RAB40B, RARRES1, RASGRP1, RASSF2, RCBTB1, RELB, RGCC, RGS2, RMND1, RNASET2, RPIA,
RPS6KA2, RRAGC, RTN2, RUBCNL, S100A14, S100A8, S100A9, SATB1, SC5D, SCD, SCD5, SCGB1A1, SELENBP1, SELENOP, SERPINA1, SERPINF1, SERTAD2, SFRP4, SFTPA2, SFTPC, SFTPD, SFXN3, SGPP1, SH3BP4, SIRT3,
SKP2, SLC2A3, SLC38A1, SLC44A4, SLC7A11, SNAI2, SNX6, SORL1, SPATS2L, SPON1, SQSTM1, SSBP2, ST6GAL1, STC1, STK26, STK38L, SYNC, TENM4, TENT5A, TES, TGFBR2, TKT, TM4SF1, TM9SF3, TMEM135,
TMT1A, TPM2, TPSAB1, TPSB2, TSC22D3, TTC3, UBE2H, UBXN7, UCP2, UGDH, UST, WDTC1, WT1, YES1, YPEL5, ZBED2, ZHX2, ZMAT3, ZNF165, ZNF516
